Gene set: chrysophanic-acid
Species: Homo sapiens
Database: Harmonizome dataset LINCS L1000 CMAP Chemical Perturbation Consensus Signatures
Set type: small molecule perturbation
Association: gene-small molecule associations by differential expression of gene following small molecule perturbation
Measurement: gene expression by L1000 assay

Increased expression (220):
PUM1, YWHAH, KCTD20, MANBA, LAIR1, GABPA, DUSP1, GABRB1, PCBP2, PTPRF, KRT20, RAB3GAP2, AP3B1, DOP1B, IGFBP3, ITPR1, GUCA2A, SLC2A11, ITM2C, HMGA2, DDT, ASPH, DNMT1, ADAMDEC1, PEX1,
IGFBP5, SLC20A2, CTNNA1, UBE2I, EDN3, GDE1, SCAMP1, NECAP2, ELAVL1, PRMT2, GGA2, ORC3, NFYA, OR5I1, CREBZF, EFNA4, FBXO38, SLC4A4, STX4, TRIP11, GOLIM4, PLD1, ZNF74, COMT, MUC2,
NEU3, LGALS9, PGGT1B, ZNF573, HDHD5, PACRG, RNFT1, ATF6, CPEB1, SNORA21, TMEM248, HHEX, TNRC6B, PHKA1, ANKFY1, TLR1, TMEM43, OSBPL1A, PI4KA, GRIN2C, GPR37, KCNN3, DNAJC7, SCARB2, TPX2,
ADTRP, GPSM3, TASOR2, LINC00115, FGF2, SCIN, SNX13, SNRPN, MBD4, PLEKHA1, TNPO3, GBE1, FAM114A1, FABP6, CPED1, SRSF1, SRSF10, SDHB, DHRS2, FNDC3B, RBBP4, PRPSAP1, SMARCA5, GPA33, AFF4,
MS4A12, MBTPS2, ZG16, RAB5C, RHPN1-AS1, BCO1, BCCIP, NUP205, L3MBTL1, IL17RA, ELK4, KNTC1, SLC25A5, RANBP1, ITGA2, HIPK3, LRRC37A4P, PTCD3, UBXN7, ITGA6, MYOC, GUCA2B, MYCBP, FPR3, ARNT2,
TAF12, LYST, DHRS9, PDCD6IP, BUB1B, CLCA1, GLIPR1, TRNAU1AP, DRC9, FOXD1, POT1, RNF130, EXOC5, ARL14, CWC25, RASA2, CD99, IFNA10, ZNF227, AQP8, MAP2K6, SOSTDC1, LIMD1, EIF6, GCG,
ATP1B2, STX2, LIMCH1, AQR, N4BP2L1, CHCHD2, BAALC, CAMK2G, SLC25A40, POLR1HASP, GNA13, CSF2RA, ASH1L, POLR2C, TAF1, NR3C2, DMXL2, BPNT2, SDC2, IMPG2, VSTM4, IKBKB, ZDHHC11, NSUN6, NAIP,
SYNC, UBA6, MRPL40, PRSS12, CDK20, AK2, FGF5, LHFPL2, UTP6, ASPM, HSPB1, HAUS5, TSPO, KIF5B, CCL24, GTF2H1, SLC26A3, KREMEN2, HAUS4, ZNF273, ARHGAP44, MYB, AKAP1, IFT38, FKBP5,
MAPK8, IQCK, MAPK14, PDE8A, ZC3H7B, DIXDC1, CRKL, GINS4, TUBAL3, MAPK1, KMT5A, YAF2, DYNC1I2, HP1BP3, RAD50, GRAMD1B, SSB, CCHCR1, BEST2, PBX3

Decreased expression (212):
ATMIN, SLC11A2, CLDN16, BCL2L1, C5orf22, BCAT2, JTB, CDK17, EML3, TGM1, SLC12A8, VAPA, NAMPT, KLK11, RAP2B, TOP3A, PHLDA2, HOXC13, LCN1, GAS8-AS1, KLF10, EPB42, PPP4R1, LGALS14, LGALS8,
PLEKHF1, ALS2CL, SP2, BTN2A3P, ROBO4, PAEP, ACTL7B, OXT, BMAL1, TLL2, DUSP7, OBP2A, BMP8B, AMOTL2, CATSPERZ, SEH1L, SNCA, NR4A1, USP32, BRDT, EMX1, LAMC2, TGM3, ZMPSTE24, TM9SF2,
UPK3A, IL4, ACSL1, RNF144A, ALAS2, CREB3L1, ACSBG2, AHSP, AREL1, AURKC, F7, KCMF1, DYNC1LI1, RABGGTA, EGR1, FECH, RLN2, ANXA9, CRISPLD2, NUAK1, MCUB, UCHL3, CRISP3, G3BP1, RDH8,
SLC68A1, NUDT4, CDIPT, SLC25A44, MMP17, PIK3C2A, CLDN10, SPINT1, TRIB1, IQSEC1, NPPA, LIF, HBD, TNFRSF10B, MAP2K4, TNP1, TAF2, EXOC3, NMNAT2, C2orf42, KCNMB3, RDH11, PPIE, DENR, NAA50,
IL32, LCN2, DDX4, THSD4, PLXNC1, TAF11, CPA2, TAX1BP3, IQSEC3, DNAJB12, PPP2R2A, ZBED2, BABAM2, TSKS, PSMG2, PI3, DRICH1, STX6, ANGEL2, CSF3, SOAT2, KIF21B, LCMT2, TMEM222, MED13L,
RAD17, TRMT61A, LYPD1, PPP1R16B, E2F3, HTT, SEC24A, ZNF813, CHRNA10, GALNT1, FNDC8, PDZD7, FXYD7, TRAPPC8, TIE1, PPM1B, SGPL1, UBP1, PPBP, DKKL1, IRF4, BAG5, RAMP2, ZNF142, CFB,
OR10H1, EGR3, TDG, ACRV1, TRIM58, CXCL2, SYT1, ACTL7A, AMPH, OXCT1, GZMH, NCDN, GMEB2, CRCT1, CASKIN2, KLF1, EPYC, OTUD4, PF4, OXCT2, FMNL1, TBX21, MYL12B, SOD3, GARS1,
NCKAP1, GPR32, ITGA2B, PRAMEF12, RRBP1, KCNA5, PDZK1IP1, FAM3C, NPR1, KDM4A, KCNMB2, UGCG, ACBD3, PTBP2, MICAL2, GRIK4, TMSB4Y, GJB1, RAI2, MUC16, ATP8A1, MYT1L, NOX5, COL5A2, BCAS3,
CCNA1, TBC1D17, NAB1, GP9, SPX, HAS1, KCNA10, MTMR9, NAA16, PCDHB13, SMARCA4, ALOXE3
